Stat5A-Knockout Stat5B-Knockout Bcr Ablp185 GSE121246 1
Mus musculus, Enrichr library RNAseq Automatic GEO Signatures Mouse

Study: GSE121246
Set type: genes differentially expressed between conditions of a GEO RNA-seq study

Up-regulated or higher (248):
Fkbp5, Tnfsf11, Ssc5d, Fth1, Ptpn3, Stac2, Tle4, Pglyrp2, Prkd2, Pcdh9, Pctp, Ksr1, Enthd1, Tle1, Eif5al3-ps, Galnt14, Sdc4, Cyth4, Kcnb1, Miga1, Dkkl1, Mlkl, Ighd, Cd22, Fut4,
Kif21b, Ank3, Gbp3, Nedd9, Cdhr2, Ffar2, Ifi30, Zfp318, Fetub, Plin3, Gask1a, Lsp1, Mvb12b, Etv3, Hip1r, Tmem40, Mindy1, Ighv1-84, Gm5869, Gm10709, Icosl, Gbp7, Rfk, H2-DMb2, Itgal,
Hgfac, Cuedc1, Camk2b, Sufu, Psmb9, Mid1, Syndig1l, Fgd2, Elk3, Tmem121, Erdr1x, Mgll, Tbrg1, Ston1, Spib, Itpr1, Smpd1, Lta, Card19, Mbp, Smim24, Scd1, Chd9, Mpzl2, Kmo,
Sema4a, Kirrel1, Psg23, Dlx1, Hnf1b, H2-DMa, Ggnbp1, Cyp2d22, Dnah8, Ros1, Impdh1, H2-T22, Gfi1, Sh2d2a, Tnfrsf18, Gm12250, Rplp0-ps1, Haao, AB124611, Cyb561a3, Mreg, St3gal1, Ndrg1, Ubqln2, Ly6a,
Ikzf3, Gng12, Acsbg1, Ostf1, Grb7, Adcy6, Smim3, Ulbp1, Cdh17, Gm26992, Iqsec1, Evl, Rnf144a, Slfn2, Ablim1, Eps8, Myh10, Spp1, Litaf, Scn4b, Acp5, Hivep3, Lamb3, Abcc1, Gimap3,
Mzb1, Snn, Cish, Me3, Col5a3, Gm9625, Jund, Mgst3, Pmepa1, Hvcn1, Rgs8, Map3k8, Stum, Bex3, Cyp4f18, Pcsk9, Rap1gap2, Atp2a3, RP23-179K7.3, Gbp2, Il2ra, Twsg1, Dock8, Itga6, Il10ra,
Ppp3cc, Emid1, Ctnnd1, Tead1, Zfpm2, Susd3, Nt5dc2, Pak1, Kcnn4, Rnf150, Tnfrsf13c, H2-K1, Srgap3, Pacs2, Atp1b1, Polr1h, Slc25a53, Grk5, Gm8730, Ly6d, Pip5k1b, Filip1, Acp3, Gpr12, Kcng1,
S100a6, Abcg1, Eif4e3, Rftn1, Crip1, Gcnt1, Sox6, Ifitm1, Gm2a, Tmprss4, Rhof, Arhgef18, Stxbp1, Ckap4, Adgrd1, Def6, S1pr3, Ephb4, Myo1f, Clgn, Frmd5, Rps6ka2, Gm10259, Gm6916, Tenm4,
Pcdh11x, Cd2, Septin1, Gm18551, Axin2, Ltbp2, Cabcoco1, BC049352, Adgre5, Lta4h, Cybb, Pgf, Mgst2, Tap1, Rbm44, Fam78a, Lif, Dmrt2, Napsa, Gstt2, Actr3b, Gm525, Gcm2, Bst1, Crhbp,
Runx2, Smap2, Gldc, Prkcb, Plch1, Klhl14, Clcf1, Esrrb, Cxcr5, Emilin2, Myof, Klf2, Gstm1, Grap2, Ackr2, Fcrla, Cplx2, Dio2, Slc2a9, Slc37a2, 4930523C07Rik, Icam2, Myl10

Down-regulated or lower (250):
Pank1, Cnn3, Ak4, Hdac9, Oxnad1, Hs3st1, Lin28b, Pde10a, Erc1, Amot, Plscr4, Kdm5b, Mageh1, Zfhx4, Fhl1, Sowahc, Ptk2, Rangrf, Zic2, Trgv2, Osr2, D630045J12Rik, Cdc42bpa, Bag2, Trgv1,
Rundc3b, Trps1, Pla2g4a, Hmox1, Skp2, Garem1, Msx1, Adam9, Pbx3, Fndc3a, Ank, Katnal1, Ctse, Bend4, App, Clstn1, Rpl35a-ps3, Gfi1b, Gabarapl1, Lxn, Hip1, Fbxl16, Ssbp2, Cldn12, Plscr1,
Rai14, Aldoc, Plxna2, Cul7, Irs1, Cdyl, Tacc2, Trgc4, Pter, Gabra3, Neto2, Arhgef12, Matcap2, Rtn1, Ero1a, Ang, Dntt, Ralgps2, Ttpa, Gm11977, Rbpms2, Fgfr2, Rasal2, Arl6, Cpeb1,
Nr2f1, Hax1, Slc7a3, Cd38, Sbf2, Rpl35a-ps2, Reep6, Dennd2b, Nfia, Mical3, Nkain1, Ncs1, Apbb2, Satb2, Slc25a23, Mt2, Slpi, Luzp1, Gk5, Lingo3, 2810025M15Rik, Smurf1, Glcci1, Fam171b, Cox6a2,
Plpp5, Grhl1, Thbd, Lgmn, Anln, Tfap2a, Bank1, Zfp516, Fzd2, Spats2, Gnai1, Niban1, Cdkn2a, Col4a5, Dtx4, Tcf7l2, Poglut1, St3gal6, Uaca, Nckap1, Gnao1, Nr3c2, Ldlrad3, Chd7, Smim13,
Smyd2, Spint2, Rnase4, Vldlr, Ets2, Rag1, Txndc15, Jcad, Hnrnpll, Eda, Tmem255a, Arhgef9, Rnase9, Hspb8, Bcar1, Frmd6, Rab32, Ccdc40, Galnt3, Cd36, Spire1, E2f6, Cited1, Lrrc51, Itm2c,
Pecr, Stc2, Ighv5-2, Rhbdd1, Map7d2, Bmpr1a, Uty, Slc2a3, Rpl35a-ps4, Asb10, Dmxl2, Usp9y, Colq, Foxj2, Gm10243, Pkdcc, Adgrl2, Trib2, Aco1, Klf3, Kdm5d, Zfp783, Bmpr2, Wdfy3, Hmx3,
Mt1, Sema3a, Cask, Blvrb, Adarb1, Cth, Egln3, Armcx2, Dyrk4, Rab39b, Zeb2, Gm10182, Rbpms, Prkar2a, LHFP, Akap19, Eya1, Nkd2, Plod2, Gpr63, Gpt2, Zfyve9, Colec12, Zfp992, Plekha5,
Hacd1, Cep15, Kif13a, Praf2, Dusp14, Cenpv, Ddn, Hoxb8, Sdc1, Rag2, Mrc1, Plekha1, Fndc3c1, Rgs7bp, Cpm, Tnfrsf19, Igf2bp3, Bahcc1, Rpl35a-ps6, Iah1, Ext1, Ctdspl, Meis2, Epdr1, Nrip1,
Septin10, Asap2, Ppfibp1, Tmem38b, Robo2, Stau2, Ppm1e, Rabl2, Raph1, Cln3, Hdac1-ps, Col4a6, Lgr5, Nedd4, Psat1, Unc5a, Ccnd1, Zc3h12b, Lamc1, Dip2c, Fzd7, Htra3, Col27a1, Tnnt2, 1700025G04Rik
